# YTHDC1

Organism: Homo sapiens
Source: CM4AI KOLF21J CRISPRi Gene Perturbation Atlas, Harmonizome

Up-regulated genes (442):
ACAA1, ACADL, ACSBG2, ACSL3, ADCY8, ADGRG5, AFP, ALG10, AMOTL2, ANGPTL4, ANKRD33, ANKRD36C, ANKRD49, ANKS3, AOC2, AP1G1, AP5B1, ARG2, ARHGAP8, ARMC7, ARSA, ASB14, ATG16L2, ATP10A, ATP12A,
ATP1A1, AZIN1, BACH2, BCL9, BDH2, BIRC5, BLACAT1, BMF, BNIP1, BNIP3, BRF2, BRSK1, C11orf86, C18orf63, C19orf18, C1orf167, C1orf56, C1QTNF4, C22orf15, C5orf63, C6orf62, C7orf25, C7orf78, CA3, CALCOCO1,
CAPN15, CASP8AP2, CASTOR1, CAV2, CCAR2, CCDC200, CCDC33, CCDC38, CCDC85A, CCM2L, CCNJL, CD200R1, CD37, CDADC1, CDH20, CENPF, CFAP20, CFAP57, CGAS, CHAC2, CHAD, CHST14, CITED4, CLDN15, CLDN18,
CLEC19A, CLEC6A, CNBD1, CNTN5, CNTNAP1, CNTROB, COL16A1, COL28A1, COL4A3, CSMD3, CTNS, CUTA, CXCL3, CXCR4, CYP11A1, CYP2F1, DBR1, DDX39A, DENND4B, DES, DHRS13, DIDO1, DLK1, DMTN, DPEP1,
ECEL1, EFHD1, EHHADH, EIF1AD, ELOA, ENDOV, ENKD1, ENTREP1, EPAS1, EPS8L1, ESRRB, EVC, EXO5, FAM13B, FAM174A, FAM204A, FAS, FCGR2A, FECH, FGD3, FHIP1B, FNIP1, FOXK1, FOXO3B, FOXO6,
FOXS1, FRG1, FSCN3, FSIP1, FSTL5, FTCD, GABRA1, GABRB2, GABRQ, GAGE10, GALR2, GBA2, GCHFR, GCNA, GDPD4, GJD3, GPD1L, GPR155, GPR18, GPR3, GPT2, GPX8, GRM2, GTPBP2, GVQW3,
H2AC15, H2AC4, H2BC14, HBEGF, HHIPL1, HIGD1B, HPCA, HPDL, HRG, HS3ST2, HSD11B1L, HSPA4L, IFI6, IFIT1, IFITM2, IKBKE, IL17RE, ILDR2, ILRUN, IMP4, INHBA, INPP4B, INPP5J, INSC, IPO11,
IQCC, IRX5, ITGA5, ITPRIPL1, JADE2, JAG1, KCNE5, KCNH6, KCNJ3, KCNJ8, KCTD15, KIF26B, KIFC3, KLF9, LACC1, LDOC1, LEPR, LHX6, LMCD1, LRMDA, LRRC2, LRRC8C, LSM6, LSMEM1, LTBP3,
LXN, LYPD1, MAFK, MAMDC4, MAN2A2, MAT1A, MCF2, MDM4, MED16, MEX3B, MFSD6L, MGARP, MIEF1, MMP9, MPZL2, MRI1, MTA2, MTG1, MUSK, MYD88, MYL6, MYPOP, MYRF, MZB1, NALCN,
NAT2, NBPF10, NCCRP1, NDNF, NEK5, NFIC, NFKBID, NIT2, NMI, NMT1, NOL3, NOTCH2NLA, NPB, NPIPB12, NPL, NR1I3, NRTN, NSUN5, NT5M, NUAK2, NUDT13, NUDT4B, OGDHL, OPRD1, OPRL1,
OR2A12, PARP12, PARP16, PATJ, PCDHA5, PCSK2, PDCD2, PDZRN4, PGGHG, PGK1, PHB2, PHETA2, PHYHIP, PIBF1, PIEZO2, PILRA, PLAC1, PLCB1, PLEKHB1, PLEKHN1, PLOD3, PLP1, PNPLA7, POGLUT2, POLM,
POP5, PPEF1, PPP1R3D, PPP1R3E, PPT2, PRDM2, PRG3, PRR15, PRRG4, PRTFDC1, PSG3, PSG7, PTGER1, PTPN22, PTPRB, PTPRO, PWWP3B, R3HCC1, RAF1, RAPGEF1, RARA, RASD2, RASGRP4, RASL11A, RASSF7,
RECQL5, RELL2, RENBP, RETREG1, RGPD6, RGS7BP, RIBC1, RNF11, RNF207, RNF31, RNF8, RP1L1, RPP14, RPSA2, RRP8, RSPO2, RWDD2B, S100Z, SCARA5, SCARF1, SCARF2, SCGB2B2, SCN4B, SCX, SERP2,
SERPINA10, SHISA4, SHISAL1, SHROOM1, SIRPA, SLC13A3, SLC14A2, SLC16A13, SLC17A9, SLC20A1, SLC22A4, SLC22A6, SLC26A3, SLC2A4RG, SLC35C1, SLC35E1, SLC52A1, SLCO5A1, SLFNL1, SLIT1, SLMAP, SMCR8, SMOC1, SMPD1, SMPD4,
SNAI2, SNORC, SNURF, SNX32, SNX33, SP140, SPDYE1, SPDYE2B, SPDYE5, SPINT1, SPRED1, SRGAP2, STX19, SULT1A1, TAC1, TAP1, TAS2R4, TBC1D10B, TBC1D25, TBX19, TCEAL1, TCF7, TEKT3, TEX46, TFAP2E,
TGFBI, THBS1, TIGD3, TIPARP, TLK2, TMEM131, TMEM132A, TMEM144, TMEM266, TMEM53, TNFSF11, TNRC6B, TOMM40L, TRIL, TRIM41, TRMT6, TRMT61A, TRPA1, TRPS1, TST, TTC29, TTL, TUFM, UBE2Q2, UGT3A1,
VAC14, VANGL1, VASN, VEGFA, VEGFC, VGLL3, VKORC1L1, WDR13, WDR31, WDR33, XG, XRCC4, YAF2, YBX1, YWHAB, ZBED4, ZBTB14, ZBTB39, ZC3H11A, ZC3H11C, ZDHHC23, ZDHHC9, ZFHX4, ZFP3, ZFP37,
ZKSCAN3, ZNF212, ZNF256, ZNF473, ZNF48, ZNF491, ZNF492, ZNF514, ZNF547, ZNF568, ZNF583, ZNF600, ZNF628, ZNF669, ZNF699, ZNF777, ZNF844
